Organism: Homo sapiens
Source: Enrichr library RNAseq Automatic GEO Signatures Human
Set type: genes differentially expressed between conditions of a GEO RNA-seq study

Up-regulated or higher (250):
AJUBA, TSC22D1, RPL36A, FRG1, CHMP5, RAB5IF, CLDN11, MRPS21, DESI1, SLC35B2, SNRNP35, ZNF563, F11R, MYCBP, MRPL13, COPZ2, TXNDC9, NOP10, S100A14, CCDC107, ITGA6, TAF11, UBTD2, POLE3, RMDN3,
UBD, FBXO8, CD59, GJB2, MTRES1, HINT1, C11orf98, NDUFAF6, ZNF665, NMNAT1, RTP4, MTX2, NDUFAF5, CD52, SCOC, SNRPF, ZNF271P, RTN4IP1, TMEM138, LECT2, RP11-761N21.2, TIMM8B, POLR3GL, ARF4, TIMM17A,
ERP29, TRAPPC3, SEC61B, ACTR10, DCPH1, DYNLL1, PTPMT1, CYCS, RPS14, SNRPD2, ATP5MG, APOL1, SLC39A7, VPS29, GNG10, ATP5MJ, TMEM141, ZNF32, UBL5, ATG4A, MRPS33, CKS2, PSMD13, SUSD4, DAPK2,
UGT2A3, TRIAP1, RNF115, DHRS4L2, SEM1, MGAT2, CASP7, RP11-298I3.5, PSME2, NME2, UQCRFS1, OCIAD2, TMEM60, HSPE1P3, RP11-408P14.1, SNX12, FAIM, WASHC3, NDUFV2, HEATR3, MSRB2, DYNLT1, CCDC90B, MYL12B, RBIS,
PSMC1, TBL2, ITPKC, TEFM, ZNF564, BMAL2, MRPL50, UQCRB, LRP11, RPS7, ATP5MC2, JAGN1, COA5, SF3B6, GLRX, MED4, PTPA, NUDT1, BST2, IFT20, IAH1, LYRM2, FABP1, RPS27A, RPL24P2,
APOL3, RPS11, PLPP6, VAMP8, PSMD14, TEX30, DBI, EOLA1, RP11-756A22.7, EMC4, RPS3A, TXNDC17, FCAMR, RPS27L, RPA3, MTCO1P12, SMIM7, FAABTP, RP11-326A19.5, SNX11, PSENEN, IFT43, TRMT10C, MRPL48, KRT18,
BECN1, RTP3, COX6B1, SELENOW, HMCES, HMGN1, TAF15, MRPL51, PPP1R14BP3, MANF, PUS3, SRP19, CCT4, MYL6, TOMM7, DERL2, PFDN6, NAA20, PLGRKT, NMI, LSM5, EEF1A1P6, PCNA, SNF8, TMEM256,
PFDN5, SDHAF2, FITM2, CTD-2192J16.15, H2AZ1, TMEM258, BPNT1, RPS12, MED18, ERLEC1, TIMM23, TRIB3, PMVK, AAMDC, MEA1, PET100, BORCS7, TRAPPC13, PSMC6, GTF2F2, IFT25, SUB1, MEAF6, S100A4, RPL34,
EMC7, CEBPZ, SETD6, UCHL3, PRADC1, LYSET, TP53I3, RNF7, PHF23, TTC9, ZCCHC17, PDCD5, PSMA2, RPL7, LEAP2, TOMM40L, NRBF2, AC090498.1, SPCS1, PAIP1, SMIM11B, TOR3A, PPA1, LOC102724594, C8orf76,
BIVM, TMEM140, RP11-134F2.8, TSPAN17, UQCC2, EEF1A1P9, DIABLO, PRKCE, ARPC5, RPL7L1, SELENOS, ATP5PB, LRRC59, FKBP3, ATP5MF, FAM229B, PEX2, PSMA3, GCSHP5, FGF2, CCNC, CXCL10, POLE4, NEDD8, EIF3J

Down-regulated or lower (250):
AASS, ABCA1, ABCA6, AC004057.1, AC090094.1, ACVRL1, AFAP1L1, AFF1, AGO2, AKAP12, ANKS1A, APLP2, ARHGAP23, ARHGAP42, ARRB1, ATN1, ATP13A2, BASP1, BCL9L, BICRAL, BRPF3, BRWD3, BTAF1, C1QB, C1QC,
CALCOCO1, CCR1, CD163, CD163L1, CD5L, CD93, CDC42BPB, CDH2, CDH23, CDH5, CDS2, CETP, CFD, CFP, CITED2, CKS1BP3, CLASP1, CLEC4G, CMIP, CMKLR1, COX6A1P2, CPEB3, CPNE2, CPVL, CR1,
CREBBP, CRHBP, CSF1R, CTC-429P9.4, CXCL16, CXCR2P1, CYBB, DAB2, DCHS1, DENND3, DEPDC5, DLC1, DNASE1L3, DOCK2, DYSF, EBI3, EDC4, EHMT1, ENG, EP300, EP400, EPB41L2, EPB41L3, ERN1, ETV5,
EXOC3L2, FBXO46, FCGR3A, FCHSD2, FGD5, FGFRL1, FLT1, FLT4, FMNL2, FMNL3, FNBP1, FOLR2, FRMD4A, FSCN1, FXYD6, GATAD2A, GCNT1, GFRA2, GIMAP8, HCFC1, HEATR5B, HELZ, HIPK2, HMOX1, HSPG2,
IL10RA, INPP5D, INS-IGF2, IQGAP1, KAT6A, KDR, KHSRP, KIAA1217, KIF26A, KLHL11, LBR, LCP2, LDB2, LGMN, LILRB5, LIX1L, LMTK2, LPAR5, LPCAT1, LPCAT2, LRRC4, LSM12P1, LYVE1, MACF1, MAF,
MARCKSL1, MARCO, MCOLN1, MED12, MED13L, MINK1, MPEG1, MRC1, MS4A4A, MTA1, MTR, MYH10, NCOA3, NCOR2, NDST3, NFIX, NFYC, NOTCH1, NPR1, NRP2, P2RY13, P4HA1, PCDH12, PDE2A, PHF8,
PHLPP1, PIEZO1, PIP4K2A, PITPNM3, PLCB2, PLEKHA2, PLEKHM3, PLXND1, POLR2A, POM121, POMK, PPFIBP1, PREX1, PRKAR1A, PRLR, PTPRB, QRICH1, RAB43P1, RABGAP1, RASIP1, RASSF5, RBMS2, RELA, RERE, RFLNB,
RGL1, RIMOC1, RNASET2, RNF44, ROBO4, RP1-317E23.6, RP11-162P23.2, RP11-244H3.4, RP11-400G3.5, RP11-466H18.1, RP11-80H5.5, SASH1, SCIMP, SDC3, SEC14L1, SEMA6A, SERINC3, SHE, SIGLEC1, SIN3A, SIN3B, SKI, SLC16A1, SLC20A2, SLC7A8,
SLC8A1, SMAD4, SMAD6, SMARCC2, SMTN, SOX18, SP1, SPEN, SPIC, SPSB4, SPTLC1P1, SRP9P1, STAB1, STAB2, STK10, STK4, STYX, TBL1XR1, TCAF1P1, TCF7L1, TCHH, TEK, TGFB1, TGFBR3, TIAM1,
TIMD4, TIMP2, TINAGL1, TJP2, TMC6, TMC8, TMEM132E, TMEM248, TSPAN18, UBE2E2, UBE4B, UBR4, UBR5, UQCRFS1P1, UTRN, VAV1, VCAM1, VSIG4, XRN1, ZC3H18, ZC3H4, ZNF407, ZNF592, ZNF609, ZZEF1

Set: Varying Degrees Non-Alcoholic Normal-Weight GSE126848 1
Study: GSE126848
